Set: 9-Aminocamptothecin
Species: Homo sapiens
Database: Enrichr library Proteomics Drug Atlas 2023
Set type: proteins whose abundance changes after treatment with a compound
Resource: https://www.nature.com/articles/s41587-022-01539-0

Up-regulated or higher (145):
- PITX2 (paired like homeodomain 2)
- RIPK4 (receptor interacting serine/threonine kinase 4)
- JUNB (JunB proto-oncogene, AP-1 transcription factor subunit)
- PPP2R3C (protein phosphatase 2 regulatory subunit B''gamma)
- ARVCF (ARVCF delta catenin family member)
- TOB1 (transducer of ERBB2, 1)
- CDKN1B (cyclin dependent kinase inhibitor 1B)
- TPRN (taperin)
- RHOD (ras homolog family member D)
- ZNF689 (zinc finger protein 689)
- ACTB (actin beta)
- ADAMTS7 (ADAM metallopeptidase with thrombospondin type 1 motif 7)
- IGFBP3 (insulin like growth factor binding protein 3)
- YRDC (yrdC N6-threonylcarbamoyltransferase domain containing)
- SPSB3 (splA/ryanodine receptor domain and SOCS box containing 3)
- HRAS (HRas proto-oncogene, GTPase)
- UNG (uracil DNA glycosylase)
- PPP1R14B (protein phosphatase 1 regulatory inhibitor subunit 14B)
- PRR14 (proline rich 14)
- KDELR2 (KDEL endoplasmic reticulum protein retention receptor 2)
- CRELD2 (CRELD disulfide isomerase 2)
- CBX4 (chromobox 4)
- F2 (coagulation factor II, thrombin)
- HAL (histidine ammonia-lyase)
- F10 (coagulation factor X)
- TST (thiosulfate sulfurtransferase)
- BTBD3 (BTB domain containing 3)
- MKNK2 (MAPK interacting serine/threonine kinase 2)
- DNLZ (DNL-type zinc finger)
- ZC3H12A (zinc finger CCCH-type containing 12A)
- SESN2 (sestrin 2)
- AAR2 (AAR2 splicing factor)
- COL14A1 (collagen type XIV alpha 1 chain)
- GDF15 (growth differentiation factor 15)
- CKM (creatine kinase, M-type)
- DPP7 (dipeptidyl peptidase 7)
- CD81 (CD81 molecule)
- CBR1 (carbonyl reductase 1)
- ZC3H14 (zinc finger CCCH-type containing 14)
- ZNF557 (zinc finger protein 557)
- RNASE4 (ribonuclease A family member 4)
- FUT1 (fucosyltransferase 1 (H blood group))
- FBXL6 (F-box and leucine rich repeat protein 6)
- SP6 (Sp6 transcription factor)
- NDOR1 (NADPH dependent diflavin oxidoreductase 1)
- EMP3 (epithelial membrane protein 3 (MAM blood group))
- SCAND1 (SCAN domain containing 1)
- SYTL1 (synaptotagmin like 1)
- PDE5A (phosphodiesterase 5A)
- TOR2A (torsin family 2 member A)
- BCL2L12 (BCL2 like 12)
- TK1 (thymidine kinase 1)
- MAGEA12 (MAGE family member A12)
- KDELR1 (KDEL endoplasmic reticulum protein retention receptor 1)
- CCDC158 (coiled-coil domain containing 158)
- ABHD17A (abhydrolase domain containing 17A, depalmitoylase)
- CSTB (cystatin B)
- UBE2S (ubiquitin conjugating enzyme E2 S)
- E2F1 (E2F transcription factor 1)
- TBX3 (T-box transcription factor 3)
- TRIAP1 (TP53 regulated inhibitor of apoptosis 1)
- ZNF574 (zinc finger protein 574)
- TSPYL2 (TSPY like 2)
- ZNF503 (zinc finger protein 503)
- HBA1 (hemoglobin subunit alpha 1)
- F5 (coagulation factor V)
- APOE (apolipoprotein E)
- ZNF296 (zinc finger protein 296)
- FSTL3 (follistatin like 3)
- GLUL (glutamate-ammonia ligase)
- SEMG1 (semenogelin 1)
- ACTA1 (actin alpha 1, skeletal muscle)
- JUN (Jun proto-oncogene, AP-1 transcription factor subunit)
- SIRT7 (sirtuin 7)
- CDKN1A (cyclin dependent kinase inhibitor 1A)
- ZSCAN21 (zinc finger and SCAN domain containing 21)
- SERPINB5 (serpin family B member 5)
- TBCC (tubulin folding cofactor C)
- NCOA4 (nuclear receptor coactivator 4)
- MAFF (MAF bZIP transcription factor F)
- S100A5 (S100 calcium binding protein A5)
- ZNF408 (zinc finger protein 408)
- CCN1 (cellular communication network factor 1)
- RAET1G (retinoic acid early transcript 1G)
- SERPINE1 (serpin family E member 1)
- TAGLN (transgelin)
- PFN1 (profilin 1)
- ENC1 (ectodermal-neural cortex 1)
- ISCU (iron-sulfur cluster assembly enzyme)
- DOHH (deoxyhypusine hydroxylase)
- CRIP2 (cysteine rich protein 2)
- MARCKSL1 (MARCKS like 1)
- ELF3 (E74 like ETS transcription factor 3)
- LSR (lipolysis stimulated lipoprotein receptor)
- MCRIP1 (MAPK regulated corepressor interacting protein 1)
- TNFRSF10D (TNF receptor superfamily member 10d)
- SMPD1 (sphingomyelin phosphodiesterase 1)
- RAB26 (RAB26, member RAS oncogene family)
- DNAH6 (dynein axonemal heavy chain 6)
- POTEE (POTE ankyrin domain family member E)
- SCO2 (synthesis of cytochrome C oxidase 2)
- SLC30A1 (solute carrier family 30 member 1)
- SIVA1 (SIVA1 apoptosis inducing factor)
- JMJD8 (jumonji domain containing 8)
- PRG4 (proteoglycan 4)
- SLC39A4 (solute carrier family 39 member 4)
- NCBP2AS2 (NCBP2 antisense 2 (head to head))
- TMEM129 (transmembrane protein 129, E3 ubiquitin ligase)
- YDJC (YdjC chitooligosaccharide deacetylase homolog)
- ICAM5 (intercellular adhesion molecule 5)
- ADCY9 (adenylate cyclase 9)
- NAT1 (N-acetyltransferase 1)
- MAGEA6 (MAGE family member A6)
- STMN1 (stathmin 1)
- C1QTNF3 (C1q and TNF related 3)
- TAOK2 (TAO kinase 2)
- INHBA (inhibin subunit beta A)
- TPBG (trophoblast glycoprotein)
- GPX1 (glutathione peroxidase 1)
- SFT2D3 (SFT2 domain containing 3)
- CCN2 (cellular communication network factor 2)
- GUK1 (guanylate kinase 1)
- CCND3 (cyclin D3)
- EIF5A (eukaryotic translation initiation factor 5A)
- VTN (vitronectin)
- TIMP3 (TIMP metallopeptidase inhibitor 3)
- NR4A1 (nuclear receptor subfamily 4 group A member 1)
- MIB2 (MIB E3 ubiquitin protein ligase 2)
- NUCKS1 (nuclear casein kinase and cyclin dependent kinase substrate 1)
- FJX1 (four-jointed box kinase 1)
- ZNF646 (zinc finger protein 646)
- EFNB1 (ephrin B1)
- SMTN (smoothelin)
- HLA-B (major histocompatibility complex, class I, B)
- LRATD2 (LRAT domain containing 2)
- ENTPD2 (ectonucleoside triphosphate diphosphohydrolase 2)
- HSD11B2 (hydroxysteroid 11-beta dehydrogenase 2)
- CCNE1 (cyclin E1)
- ATF3 (activating transcription factor 3)
- TRIM29 (tripartite motif containing 29)
- CDCA5 (cell division cycle associated 5)
- TP53 (tumor protein p53)
- FHIT (fragile histidine triad diadenosine triphosphatase)
- WDR53 (WD repeat domain 53)
- DAP (death associated protein)

Down-regulated or lower (145):
- AEBP2 (AE binding protein 2)
- AKNA (AT-hook transcription factor)
- AMOTL1 (angiomotin like 1)
- APPBP2 (amyloid beta precursor protein binding protein 2)
- AREG (amphiregulin)
- ARHGAP11A (Rho GTPase activating protein 11A)
- ATAD2 (ATPase family AAA domain containing 2)
- AURKA (aurora kinase A)
- BCORL1 (BCL6 corepressor like 1)
- CBX6 (chromobox 6)
- CCDC137 (coiled-coil domain containing 137)
- CCDC170 (coiled-coil domain containing 170)
- CCDC59 (coiled-coil domain containing 59)
- CDC25B (cell division cycle 25B)
- CDC42EP2 (CDC42 effector protein 2)
- CDC6 (cell division cycle 6)
- CDCA7 (cell division cycle associated 7)
- CFAP97 (cilia and flagella associated protein 97)
- CLSPN (claspin)
- CNOT8 (CCR4-NOT transcription complex subunit 8)
- CNTLN (centlein)
- CREB3L2 (cAMP responsive element binding protein 3 like 2)
- CREBZF (CREB/ATF bZIP transcription factor)
- DDX56 (DEAD-box helicase 56)
- DEPDC1 (DEP domain containing 1)
- DERPC (DERPC proline and glycine rich nuclear protein)
- DNAJC15 (DnaJ heat shock protein family (Hsp40) member C15)
- DUSP11 (dual specificity phosphatase 11)
- DUSP4 (dual specificity phosphatase 4)
- ESCO2 (establishment of sister chromatid cohesion N-acetyltransferase 2)
- EXO1 (exonuclease 1)
- FAM111B (FAM111 trypsin like peptidase B)
- FAT1 (FAT atypical cadherin 1)
- FEM1C (fem-1 homolog C)
- FOXO1 (forkhead box O1)
- FYTTD1 (forty-two-three domain containing 1)
- GCNT1 (glucosaminyl (N-acetyl) transferase 1)
- GGNBP2 (gametogenetin binding protein 2)
- GJC1 (gap junction protein gamma 1)
- GNL3 (G protein nucleolar 3)
- HMGCR (3-hydroxy-3-methylglutaryl-CoA reductase)
- HSF2 (heat shock transcription factor 2)
- IL6ST (interleukin 6 cytokine family signal transducer)
- IPMK (inositol polyphosphate multikinase)
- IPPK (inositol-pentakisphosphate 2-kinase)
- ISG20L2 (interferon stimulated exonuclease gene 20 like 2)
- JOSD1 (Josephin domain containing 1)
- KCTD20 (potassium channel tetramerization domain containing 20)
- KIF18A (kinesin family member 18A)
- KIF18B (kinesin family member 18B)
- KLF13 (KLF transcription factor 13)
- KMT5A (lysine methyltransferase 5A)
- LTV1 (LTV1 ribosome biogenesis factor)
- MCM10 (minichromosome maintenance 10 replication initiation factor)
- MDM2 (MDM2 proto-oncogene)
- MKX (mohawk homeobox)
- MLPH (melanophilin)
- MT2A (metallothionein 2A)
- N4BP2L2 (NEDD4 binding protein 2 like 2)
- NDFIP2 (Nedd4 family interacting protein 2)
- NEIL3 (nei like DNA glycosylase 3)
- NKIRAS1 (NFKB inhibitor interacting Ras like 1)
- NOP53 (NOP53 ribosome biogenesis factor)
- NOVA2 (NOVA alternative splicing regulator 2)
- NSA2 (NSA2 ribosome biogenesis factor)
- OBI1 (ORC ubiquitin ligase 1)
- ODC1 (ornithine decarboxylase 1)
- OSMR (oncostatin M receptor)
- PCMTD2 (protein-L-isoaspartate (D-aspartate) O-methyltransferase domain containing 2)
- PDCD11 (programmed cell death 11)
- PDE4B (phosphodiesterase 4B)
- PHLPP1 (PH domain and leucine rich repeat protein phosphatase 1)
- PIWIL2 (piwi like RNA-mediated gene silencing 2)
- PJA2 (praja ring finger ubiquitin ligase 2)
- PLK1 (polo like kinase 1)
- POLK (DNA polymerase kappa)
- POMP (proteasome maturation protein)
- PRELID3B (PRELI domain containing 3B)
- PSRC1 (proline and serine rich coiled-coil 1)
- PUM3 (pumilio RNA binding family member 3)
- RAPGEF5 (Rap guanine nucleotide exchange factor 5)
- RASSF3 (Ras association domain family member 3)
- RBM23 (RNA binding motif protein 23)
- RESF1 (retroelement silencing factor 1)
- REST (RE1 silencing transcription factor)
- RNF13 (ring finger protein 13)
- RNF145 (ring finger protein 145)
- RNF216 (ring finger protein 216)
- RPF1 (ribosome production factor 1 homolog)
- RPL7L1 (ribosomal protein L7 like 1)
- SGO2 (shugoshin 2)
- SH3BP5 (SH3 domain binding protein 5)
- SHQ1 (SHQ1, H/ACA ribonucleoprotein assembly factor)
- SINHCAF (SIN3-HDAC complex associated factor)
- SLC16A6 (solute carrier family 16 member 6)
- SLC38A2 (solute carrier family 38 member 2)
- SMAD1 (SMAD family member 1)
- SMAD3 (SMAD family member 3)
- SMAD5 (SMAD family member 5)
- SMAD9 (SMAD family member 9)
- SMIM26 (small integral membrane protein 26)
- SNX10 (sorting nexin 10)
- SOCS6 (suppressor of cytokine signaling 6)
- SOX12 (SRY-box transcription factor 12)
- SOX4 (SRY-box transcription factor 4)
- SPRYD3 (SPRY domain containing 3)
- STARD4 (StAR related lipid transfer domain containing 4)
- STIL (STIL centriolar assembly protein)
- STK17A (serine/threonine kinase 17a)
- SURF6 (surfeit 6)
- SYTL3 (synaptotagmin like 3)
- TCF12 (transcription factor 12)
- TCHP (trichoplein keratin filament binding)
- TENT2 (terminal nucleotidyltransferase 2)
- TGIF1 (TGFB induced factor homeobox 1)
- TIMM17A (translocase of inner mitochondrial membrane 17A)
- TNFRSF1A (TNF receptor superfamily member 1A)
- TRAIP (TRAF interacting protein)
- TRAK2 (trafficking kinesin protein 2)
- TRIB3 (tribbles pseudokinase 3)
- TSTD2 (thiosulfate sulfurtransferase like domain containing 2)
- TTLL4 (tubulin tyrosine ligase like 4)
- TUB (TUB bipartite transcription factor)
- TULP3 (TUB like protein 3)
- UBE2W (ubiquitin conjugating enzyme E2 W)
- UGCG (UDP-glucose ceramide glucosyltransferase)
- USP1 (ubiquitin specific peptidase 1)
- USP37 (ubiquitin specific peptidase 37)
- UTP11 (UTP11 small subunit processome component)
- UTP14A (UTP14A small subunit processome component)
- YY1AP1 (YY1 associated protein 1)
- ZBED5 (zinc finger BED-type containing 5)
- ZCCHC9 (zinc finger CCHC-type containing 9)
- ZFAND5 (zinc finger AN1-type containing 5)
- ZFAND6 (zinc finger AN1-type containing 6)
- ZMYND19 (zinc finger MYND-type containing 19)
- ZNF165 (zinc finger protein 165)
- ZNF189 (zinc finger protein 189)
- ZNF33A (zinc finger protein 33A)
- ZNF367 (zinc finger protein 367)
- ZNF385B (zinc finger protein 385B)
- ZNF696 (zinc finger protein 696)
- ZNF714 (zinc finger protein 714)
- ZNF770 (zinc finger protein 770)
- ZRANB1 (zinc finger RANBP2-type containing 1)
